Macitentan_LS 180
Homo sapiens, Harmonizome dataset Tahoe Therapeutics Tahoe 100M Perturbation Atlas

Macitentan perturbation in LS 180 cell line (Tahoe Therapeutics)

Set type: drug perturbation
Association: gene-drug perturbation associations by differential expression of gene following drug perturbation
Measurement: gene expression by RNA-seq

Increased expression (100):
MUC6, MUC5AC, VEGFA, ITGA6, FAT1, HSP90AB1, LMO7, LDHA, DSPP, CD47, EEF2, P4HA1, SRRM2, RPL3, KRT18, GRIN2B, CEACAM5, FLNB, NCOR2, ITPRID2, RPL21, EIF4B, GOLGA4, TXNIP, VASP,
CALB1, MACF1, PTEN, SLK, ZFP36L1, ANKRD11, ASPH, MUC5B, PNN, UBA6, ETS2, FOS, HUWE1, SETD5, SRRM1, NPM1, HNRNPDL, SET, SPTAN1, HDGF, ESYT2, PRRC2C, NAB1, EEF1A1, CCNL1,
EIF3A, RCOR1, TMF1, LPP, PDIA6, PABPC1, EMP1, APLP2, PPP1R15A, SFPQ, YTHDC1, MGAT5, MUC17, AKAP12, KRT8, TMED2, NACA, GIGYF2, TNIP1, FRYL, MYH9, SVIL, PSD3, ANXA1, FUT3,
FAM120A, MPRIP, GATAD2A, PHLDA1, PRPF40A, ABHD2, TPM3, KDM6A, SLC38A2, TMBIM6, MYH14, SLTM, SRSF11, LRP6, SNX9, TINAGL1, MUC2, NUP98, LRRFIP1, YBX1, PICALM, NFAT5, ZSWIM6, TFF1, EZR

Decreased expression (100):
HSPA5, GAPDH, SLC12A2, TPT1, LOC112694756, AHNAK, TMSB10, HSP90B1, ATP1B1, RPS24, SCD, GPRC5A, RPL35A, CADPS, CD55, KLF5, SLC7A11, NPSR1, RPLP1, CANX, SLCO1B3, CEMIP, RPL34, RNF43, SERINC5,
GPHN, ITPR2, FHIT, PGK1, HSPD1, KDM3A, NEBL, AGR2, PRSS3, ERO1A, IER3, RPLP0, TNFRSF10B, BTG1, PRELID2, YWHAZ, MBD5, ONECUT3, ARF1, SPTBN1, TGFBR2, HMGB1, VCL, EPCAM, ABLIM1,
RPS21, TFRC, RPL30, DLG1, FTL, RPS19, RPS6, IRF2BP2, PCNP, GDF15, TMTC2, RAD21, ANTXR2, GNAQ, GNAS, HSD17B12, CCND1, CCSER1, PTPRR, NALF1, S100A10, CD44, RRBP1, INSIG1, EREG,
HDLBP, ACTG1, H3-3B, ARHGAP35, DDX5, ANK3, RPL27A, BTBD9, PIK3R1, ACTN4, PRAG1, DENND4C, GNB1, SLC20A1, RPL11, ZNF292, RPL38, ARFGEF2, RNMT, PIGR, NFIA, PARP4, RTN3, CLTC, RPL4
